XCL2
Homo sapiens, Harmonizome dataset LINCS L1000 CMAP CRISPR Knockout Consensus Signatures

chemokine (C motif) ligand 2.  (NCBI Entrez Gene Database, 6846)

Link: https://ncbi.nlm.nih.gov/gene/6846
Set type: gene perturbation
Association: gene-gene associations by differential expression of gene A following perturbation of gene B
Measurement: gene expression by L1000 assay

Increased expression (250):
ANO10, LTF, ARID4A, ACAT2, CA2, MPO, CD200, PUF60, HBD, SELL, CTSG, CEACAM8, UGT2B28, ALDH2, LCN2, PROM1, SNCA, FABP7, NDN, PRUNE2, GLOD4, GARS1, DEFA4, CCND2, TSPYL5,
MS4A3, CLCA1, SLC4A1, DNMT3A, CXCL6, IQGAP2, PRKACB, COG2, CPVL, MMP8, ASNS, GGH, NME4, ARG1, RARRES1, PON2, DLD, BCL11B, PPM1H, SLC1A1, PLBD1, PRDX2, OLFM4, SLC4A4, ELANE,
AHSP, ARL4A, SOSTDC1, BCHE, GPM6B, EMX2, CCNB1, HMBS, SELENOP, FAR2, NTS, MSX1, EDN3, DLGAP5, POSTN, UGT2B17, CCR7, PAK1, SI, CSGALNACT1, LY75, PRKCB, DHDDS, ACSS3, SLC26A3,
GSTA4, SCG5, PCP4, CD59, MGAM, SELENBP1, S100A12, CDC20, WWOX, CAMP, GRIA2, CCNA2, ALG6, RAD23B, BCAS3, TAL1, FCN1, ACTN1, FABP1, HMMR, PLP1, PGD, NES, PHB2, ANXA3,
GNAQ, PPA2, ALAS2, CADPS2, NRN1, PIK3R1, SOX11, TNIK, LEPR, AKAP7, DEFA5, UGT2A3, WFDC2, PPP3CB, PITPNC1, B3GNT1, NUSAP1, TPK1, SLC15A2, KIF20A, CYBRD1, DNAJA3, PLEKHB1, HACD1, PLGRKT,
DHCR7, TMEM231, CD40, EIF2D, SLC6A8, HP, MAGED1, NIPSNAP2, TNFAIP8, HAUS4, RETREG1, TMEM135, CSRP3, DNAJC9, SRGN, LSM5, SUB1, ALDH1A2, G6PD, BCAT1, VCAN, TYRP1, TMEM254, RCN2, NFE2L2,
CXCL5, CCT4, PCSK1, PDE4D, ABCB1, UQCRFS1, GRWD1, CDC42, CRYL1, CYFIP2, HBB, SLCO4C1, MAP2K6, RPN2, MEOX2, XK, CST3, MSL1, AKR1B10, GSAP, PRAME, PLCB1, FOXG1, DCXR, H1-10,
NQO1, SEPTIN9, ARL1, SPTSSA, IL32, PCCA, RORA, GLB1, PRPF19, STEAP1, BPI, MRPS28, MLH1, VPS51, G3BP2, TRMT5, FAM117A, SLC25A6, APOBEC3B, IARS1, ARMCX2, TNFAIP3, DNMT3B, ATP5MC2, TIMM9,
PTPRZ1, SV2A, ERGIC3, ADGRL3, MSRB2, TPM4, S100A8, LDHB, ARPC5, CDK8, POMZP3, TCEAL1, PPP1R2, STK32B, SRP72, ENO2, COPZ1, JADE1, H1-0, SMC2, CACNB2, THYN1, DCK, ARL5A, ITK,
SPCS3, NOVA1, FPGS, GYG1, WDR1, REG1A, CALML5, IMPA2, CKAP4, PBX1, WIPI1, CYTL1, RNASE2, MCM2, MGAT4A, IFT52, LACTB2, UBE2E3, MSMO1, ODC1, ITGAE, CHKB, ARMCX6, KRT10, TSNAX

Decreased expression (249):
AMIGO2, ADIRF, IFIT1, IFIT3, IFI44L, IFI6, SFRP4, CHST15, GPRC5A, ISG15, PLAAT3, PLXNB2, PHLDA2, NT5E, PPP1R3C, DSP, RSAD2, MX1, CDH1, CLEC2B, H2BC5, ADM, PBX3, LY6E, TM9SF3,
BIK, RBM34, GADD45A, GPNMB, CD9, GBP2, EMP1, H2AC6, KRT14, PLS3, BLNK, ADCY9, COL5A2, MYOF, AEBP1, TRIM29, KRT17, LMNA, DPP4, OAS3, RAB9A, RTP4, PPL, PAPSS2, SPINK1,
AREG, ASPN, KRT23, FBLN1, EGR1, S100A2, HSPA6, DCN, CTBP2, IFI44, SERPINA5, IRS1, OASL, IFI27, SLC20A1, PLEKHM1, PIEZO2, SNAI2, SUPV3L1, PTK2, AMOTL2, PDGFRB, HEATR1, KLK10, IL1RN,
XAF1, CASP2, GDF15, IGF2BP3, STX3, LGALS3BP, MME, ECM2, TTC39A, IFIT2, CFD, TXN, EFEMP1, CYP27B1, PSCA, IGFBP6, HSPB8, TGFBR3, NPAS2, DKK1, RGS16, CCL4, MXRA5, LYN, RHOBTB3,
THBS1, SWAP70, DDAH1, ZBED2, AXL, ZNF586, COL10A1, PFKFB3, DRAM1, ASAP2, KRT15, DUSP7, CRYBG1, ASS1, CALD1, SCGB2A1, FHL2, SERPINB5, STK38, ECM1, SCPEP1, TUFT1, GPR137B, TNS3, PIK3CA,
SAMD9, C6orf62, ACSL1, JMJD6, SERPINA1, SLC31A2, HSPA1A, JAG2, BTG1, TOB1, RCBTB2, LAMP5, PPARG, H1-2, ATP6V1C1, MEIS2, KIAA0930, CARD10, TMEM176B, DTX4, PODXL, N4BP1, IPO13, PLAAT4, TBC1D8,
MX2, COMP, HBP1, SOWAHC, CPM, S100A14, KANK1, ADCY1, EPS8L2, SERPING1, CELSR2, PEG10, RTN2, CXCL10, NEAT1, COL5A1, IL1B, FOXD1, JUP, KLRK1, CBX1, FADS3, COLEC12, THBS2, IRF7,
ELOB, IER5, EMC2, CTNND1, MAFB, MUC5B, RGS5, TINAGL1, TRIM22, ARHGAP29, TGFA, NR2F1, PDGFRL, HMOX1, MATN2, OAS1, ZBTB43, KRT13, PRKCI, APOBEC3G, COL14A1, SCGB1D2, ZNF395, TIMP2, AHNAK2,
SLCO3A1, OSBPL3, INHBB, SIGLEC1, DOCK9, SEMA3C, RABGGTB, PARP12, TUT7, LPCAT1, TMPRSS4, ANGPTL2, SPRR3, NDRG1, AVIL, ATG3, COL16A1, C14orf132, BST2, PLXNA1, PPP1R13B, SEPTIN10, FXYD3, TCF3, HERC6,
LAMB1, CDH11, IDO1, IGF2R, HK2, CAMK2N1, C3, ST3GAL1, LCP1, SDC4, NUTF2, SNX11, KLK6, CEL, GRK5, RIGI, SFN, BRD2, LAMB3, FCGR2A, PALMD, FOXF2, SMS, SEC14L1
